Gene set: CRCGN015_MCF10A.WT.HP_24H:N08
Species: Homo sapiens
Database: Harmonizome dataset Carcinogenome Chemical Perturbation Carcinogenicity Signatures
Description: isobutyl nitrite 32.1 um perturbation at 24 h in MCF10A.WT.HP (Carcinogenome)
Set type: small molecule perturbation
Association: gene-small molecule perturbation associations by differential expression of gene following small molecule perturbation
Measurement: gene expression by L1000 assay

Increased expression (21):
SQOR, PDIA5, USP7, CNRIP1, SYNGAP1, AGR2, LOXL1, TXNL4B, DUSP11, PDLIM1, TCFL5, WIF1, SDHB, CLCC1, EIF4EBP1, TLCD3A, OLFML3, MOK, MUC4, IQGAP1, RPP38

Decreased expression (22):
PLK1 RNF167 GDF15 BPHL HMG20B CIAPIN1 SCYL3 PIK3C2B METTL17 TIMP1 TM9SF2 MRPL37 ADGRD2 PEG10 ALDH7A1 TRIB3 GATM DAD1 SMARCB1 KIF22 STXBP2 GJB1
